# Rimonabant (Hydrochloride)_SNU-1

Organism: Homo sapiens
Source: Harmonizome dataset Tahoe Therapeutics Tahoe 100M Perturbation Atlas
Set type: drug perturbation
Association: gene-drug perturbation associations by differential expression of gene following drug perturbation
Measurement: gene expression by RNA-seq

Rimonabant (Hydrochloride) perturbation in SNU-1 cell line (Tahoe Therapeutics)

Increased expression (100):
AHNAK, TMSB4X, PDE4D, VCL, ADAM10, PRELID2, PDGFC, SMYD3, TMEM65, PYGB, GBE1, NBEA, IMMP2L, PDE4B, FLNB, ANKRD36, TGFBR3, B3GALT1, EFNA5, BMP2K, AGAP1, CACNB4, LPP, TTC28, SAMD4A,
DSCAM, TJP1, CDC42BPA, HIVEP2, RPL4, VPS13B, CAMTA1, TBC1D22A, USP34, RBM26, MYCBP2, HNRNPA2B1, SOX6, LOXL3, HDAC9, GLI2, RHBDD1, UBR5, PAN3, NCKAP1, YEATS2, PTPRG, EEF1A1, SLC38A2, SPTAN1,
MACF1, HSPA8, MAP3K14, INPP4B, ZMYM2, SBF2, MYO5C, ANKRD10, HNRNPU, CLIP1, NCEH1, METTL15, PRPF38B, GLS2, SRSF1, CD47, GCNT1, CEP192, RALGAPA2, OSMR, NPAS2, DNAJC5, PIWIL1, ZNF217, GSK3B,
ZBTB20, TRIM44, APP, DIAPH2, BTBD9, DIDO1, GIGYF2, PLEKHB2, TRIO, SYNCRIP, ANK2, EML4, EXT1, RAB27B, CTNND1, STAT1, DENND1A, IGF1R, EIF4B, ARB2A, FER, TXNRD1, CARD16, TPD52, CEP250

Decreased expression (100):
- GAPDH (glyceraldehyde-3-phosphate dehydrogenase)
- PTMA (prothymosin alpha)
- RPS6 (ribosomal protein S6)
- CITED2 (Cbp/p300 interacting transactivator with ED-rich tail 2)
- RPL35A (ribosomal protein L35a)
- POTEF (POTE ankyrin domain family member F)
- SCD (stearoyl-CoA desaturase)
- PABPC1 (poly(A) binding protein cytoplasmic 1)
- ERO1A (endoplasmic reticulum oxidoreductase 1 alpha)
- LOC112694756 (uncharaterized LOC112694756)
- PFN1 (profilin 1)
- HSP90AA1 (heat shock protein 90 alpha family class A member 1)
- PKM (pyruvate kinase M1/2)
- HMGA1 (high mobility group AT-hook 1)
- RPS8 (ribosomal protein S8)
- HSP90B1 (heat shock protein 90 beta family member 1)
- HSPB1 (heat shock protein family B (small) member 1)
- ENO2 (enolase 2)
- FTL (ferritin light chain)
- RPLP0 (ribosomal protein lateral stalk subunit P0)
- ACTG1 (actin gamma 1)
- CCND1 (cyclin D1)
- RPL34 (ribosomal protein L34)
- EEF2 (eukaryotic translation elongation factor 2)
- RPLP1 (ribosomal protein lateral stalk subunit P1)
- PDIA3 (protein disulfide isomerase family A member 3)
- MT2A (metallothionein 2A)
- PHLDA1 (pleckstrin homology like domain family A member 1)
- B2M (beta-2-microglobulin)
- RPL31 (ribosomal protein L31)
- SHC1 (SHC adaptor protein 1)
- P4HB (prolyl 4-hydroxylase subunit beta)
- LOC102724023 (glutamine amidotransferase class 1 domain containing 3B)
- RPL8 (ribosomal protein L8)
- RPS19 (ribosomal protein S19)
- RHOA (ras homolog family member A)
- RAB7A (RAB7A, member RAS oncogene family)
- RBPJ (recombination signal binding protein for immunoglobulin kappa J region)
- SSBP2 (single stranded DNA binding protein 2)
- RPS2 (ribosomal protein S2)
- CPED1 (cadherin like and PC-esterase domain containing 1)
- KPNB1 (karyopherin subunit beta 1)
- KMT2E (lysine methyltransferase 2E (inactive))
- ZFP36L1 (ZFP36 like 1 zinc finger CCCH-type)
- NAMPT (nicotinamide phosphoribosyltransferase)
- NFAT5 (nuclear factor of activated T cells 5)
- RACK1 (receptor for activated C kinase 1)
- RPS23 (ribosomal protein S23)
- HSPD1 (heat shock protein family D (Hsp60) member 1)
- RPL28 (ribosomal protein L28)
- RPS5 (ribosomal protein S5)
- TXNIP (thioredoxin interacting protein)
- PRDX2 (peroxiredoxin 2)
- RPL19 (ribosomal protein L19)
- IARS1 (isoleucyl-tRNA synthetase 1)
- TPT1 (tumor protein, translationally-controlled 1)
- RPL11 (ribosomal protein L11)
- PPDPF (pancreatic progenitor cell differentiation and proliferation factor)
- RPL36 (ribosomal protein L36)
- GNAS (GNAS complex locus)
- RPS27 (ribosomal protein S27)
- BMP10 (bone morphogenetic protein 10)
- RPL32 (ribosomal protein L32)
- ENO1 (enolase 1)
- S100A9 (S100 calcium binding protein A9)
- GARS1 (glycyl-tRNA synthetase 1)
- RPS13 (ribosomal protein S13)
- FBXO11 (F-box protein 11)
- EIF1 (eukaryotic translation initiation factor 1)
- ZNF207 (zinc finger protein 207)
- MAP1LC3B (microtubule associated protein 1 light chain 3 beta)
- RPL9 (ribosomal protein L9)
- RPL12 (ribosomal protein L12)
- FAM162A (family with sequence similarity 162 member A)
- RPL27A (ribosomal protein L27a)
- S100A6 (S100 calcium binding protein A6)
- GFPT1 (glutamine--fructose-6-phosphate transaminase 1)
- IFITM3 (interferon induced transmembrane protein 3)
- DSTN (destrin, actin depolymerizing factor)
- RPS14 (ribosomal protein S14)
- YY1 (YY1 transcription factor)
- LDHB (lactate dehydrogenase B)
- SEPTIN7 (septin 7)
- RPS25 (ribosomal protein S25)
- HSPH1 (heat shock protein family H (Hsp110) member 1)
- VDAC1 (voltage dependent anion channel 1)
- SOX9 (SRY-box transcription factor 9)
- TPM4 (tropomyosin 4)
- EIF5B (eukaryotic translation initiation factor 5B)
- RPL30 (ribosomal protein L30)
- CYB5B (cytochrome b5 type B)
- ARIH1 (ariadne RBR E3 ubiquitin protein ligase 1)
- ZC3H15 (zinc finger CCCH-type containing 15)
- RPL23 (ribosomal protein L23)
- SMC3 (structural maintenance of chromosomes 3)
- HMGCS1 (3-hydroxy-3-methylglutaryl-CoA synthase 1)
- GOLGA4 (golgin A4)
- RPS20 (ribosomal protein S20)
- TMSB10 (thymosin beta 10)
- RBM3 (RNA binding motif protein 3)
